Organism: Homo sapiens
Source: ChEA3 benchmark signatures
Content: genes that go up after a single transcription factor is knocked out, knocked down or overexpressed (GEO study)

Genes (142):
- ACSM3 (acyl-CoA synthetase medium chain family member 3)
- ACTG1 (actin gamma 1)
- ACTN1 (actinin alpha 1)
- AHNAK2 (AHNAK nucleoprotein 2)
- ANKHD1 (ankyrin repeat and KH domain containing 1)
- ANKRD1 (ankyrin repeat domain 1)
- ANLN (anillin, actin binding protein)
- ANO6 (anoctamin 6)
- ANPEP (alanyl aminopeptidase, membrane)
- ANXA2 (annexin A2)
- APLN (apelin)
- APLP2 (amyloid beta precursor like protein 2)
- ARHGDIB (Rho GDP dissociation inhibitor beta)
- ARHGEF12 (Rho guanine nucleotide exchange factor 12)
- ASPM (assembly factor for spindle microtubules)
- CD151 (CD151 molecule (Raph blood group))
- CD93 (CD93 molecule)
- CDH5 (cadherin 5)
- CENPF (centromere protein F)
- CFL1 (cofilin 1)
- CKAP5 (cytoskeleton associated protein 5)
- CLIC1 (CLIC family member 1)
- COL12A1 (collagen type XII alpha 1 chain)
- COL18A1 (collagen type XVIII alpha 1 chain)
- COL4A1 (collagen type IV alpha 1 chain)
- COL4A2 (collagen type IV alpha 2 chain)
- COL5A1 (collagen type V alpha 1 chain)
- COL5A2 (collagen type V alpha 2 chain)
- CRIM1 (cysteine rich transmembrane BMP regulator 1)
- CSRP1 (cysteine and glycine rich protein 1)
- CTSB (cathepsin B)
- DDX1 (DEAD-box helicase 1)
- DYNC1H1 (dynein cytoplasmic 1 heavy chain 1)
- EIF3C (eukaryotic translation initiation factor 3 subunit C)
- EIF4G2 (eukaryotic translation initiation factor 4 gamma 2)
- EIF4H (eukaryotic translation initiation factor 4H)
- EMP1 (epithelial membrane protein 1)
- ENG (endoglin)
- ESM1 (endothelial cell specific molecule 1)
- F2R (coagulation factor II thrombin receptor)
- FAR2 (fatty acyl-CoA reductase 2)
- FBLN5 (fibulin 5)
- FBN1 (fibrillin 1)
- FBN2 (fibrillin 2)
- FKBP1A (FKBP prolyl isomerase 1A)
- FLNA (filamin A)
- FLNB (filamin B)
- FN1 (fibronectin 1)
- FSTL1 (follistatin like 1)
- GAPDH (glyceraldehyde-3-phosphate dehydrogenase)
- GSN (gelsolin)
- HACD3 (3-hydroxyacyl-CoA dehydratase 3)
- HHIP (hedgehog interacting protein)
- HMGA1 (high mobility group AT-hook 1)
- HMGB1 (high mobility group box 1)
- HNRNPA1 (heterogeneous nuclear ribonucleoprotein A1)
- HSPA8 (heat shock protein family A (Hsp70) member 8)
- HSPG2 (heparan sulfate proteoglycan 2)
- HTRA1 (HtrA serine peptidase 1)
- HYAL2 (hyaluronidase 2)
- IGFBP7 (insulin like growth factor binding protein 7)
- IL33R (interleukin 33 receptor)
- ILF3 (interleukin enhancer binding factor 3)
- INHBA (inhibin subunit beta A)
- ITGA5 (integrin subunit alpha 5)
- ITGAV (integrin subunit alpha V)
- ITGB1 (integrin subunit beta 1)
- KLC1 (kinesin light chain 1)
- KMT2D (lysine methyltransferase 2D)
- LAMB1 (laminin subunit beta 1)
- LDHA (lactate dehydrogenase A)
- LGALS1 (galectin 1)
- LIPG (lipase G, endothelial type)
- LTBP2 (latent transforming growth factor beta binding protein 2)
- MACF1 (microtubule actin crosslinking factor 1)
- MCAM (melanoma cell adhesion molecule)
- MCTP1 (multiple C2 and transmembrane domain containing 1)
- MKI67 (marker of proliferation Ki-67)
- MMP1 (matrix metallopeptidase 1)
- MMP14 (matrix metallopeptidase 14)
- MMP2 (matrix metallopeptidase 2)
- MT-ND4L (mitochondrially encoded NADH 4L dehydrogenase)
- MT2A (metallothionein 2A)
- MYH10 (myosin heavy chain 10)
- MYL12B (myosin light chain 12B)
- MYL6 (myosin light chain 6)
- NAV1 (neuron navigator 1)
- NBPF10 (NBPF member 10)
- NBPF9 (NBPF member 9)
- NCOR2 (nuclear receptor corepressor 2)
- NES (nestin)
- NIBAN2 (niban apoptosis regulator 2)
- NOMO1 (NODAL modulator 1)
- NUCKS1 (nuclear casein kinase and cyclin dependent kinase substrate 1)
- PCDH1 (protocadherin 1)
- PDLIM5 (PDZ and LIM domain 5)
- PDLIM7 (PDZ and LIM domain 7)
- PECAM1 (platelet and endothelial cell adhesion molecule 1)
- PFKL (phosphofructokinase, liver type)
- PHLDB1 (pleckstrin homology like domain family B member 1)
- PKD1P1 (polycystin 1, transient receptor potential channel interacting pseudogene 1)
- PLEC (plectin)
- PLOD1 (procollagen-lysine,2-oxoglutarate 5-dioxygenase 1)
- POLR1G (RNA polymerase I subunit G)
- PRSS23 (serine protease 23)
- PSMA5 (proteasome 20S subunit alpha 5)
- PSMC1 (proteasome 26S subunit, ATPase 1)
- PSMD2 (proteasome 26S subunit ubiquitin receptor, non-ATPase 2)
- PTPRD (protein tyrosine phosphatase receptor type D)
- PTPRF (protein tyrosine phosphatase receptor type F)
- PYURF (PIGY upstream open reading frame)
- RBM3 (RNA binding motif protein 3)
- RGS5 (regulator of G protein signaling 5)
- RPL3 (ribosomal protein L3)
- RPLP1 (ribosomal protein lateral stalk subunit P1)
- RPS5 (ribosomal protein S5)
- RPS9 (ribosomal protein S9)
- S100A6 (S100 calcium binding protein A6)
- SACS (sacsin molecular chaperone)
- SEMA3G (semaphorin 3G)
- SERPINE1 (serpin family E member 1)
- SH3GL1 (SH3 domain containing GRB2 like 1, endophilin A2)
- SLC7A11 (solute carrier family 7 member 11)
- SMN2 (survival of motor neuron 2, centromeric)
- SNRK (SNF related kinase)
- SPARC (secreted protein acidic and cysteine rich)
- SPOCK1 (SPARC (osteonectin), cwcv and kazal like domains proteoglycan 1)
- STAB1 (stabilin 1)
- SULF1 (sulfatase 1)
- SULF2 (sulfatase 2)
- SULT1B1 (sulfotransferase family 1B member 1)
- TLN1 (talin 1)
- TMEM132A (transmembrane protein 132A)
- TMSB10 (thymosin beta 10)
- TPM1 (tropomyosin 1)
- TPM4 (tropomyosin 4)
- TRAM2 (translocation associated membrane protein 2)
- TUBA1A (tubulin alpha 1a)
- TUBA1B (tubulin alpha 1b)
- TUBB3 (tubulin beta 3 class III)
- UBC (ubiquitin C)
- VIM (vimentin)

Experiment: FOXQ1 OE HUVEC HUMAN GSE79306 RNASEQ UP
